Set: CPC006 LOVO 6H-BRD-K56343971-10.0
Species: Homo sapiens
Database: Enrichr library LINCS L1000 Chem Pert
Set type: genes differentially expressed after treatment with a drug or compound
Resource: https://clue.io/

Up-regulated or higher (71):
- ACOX1 (acyl-CoA oxidase 1)
- ADCY2 (adenylate cyclase 2)
- ADD3 (adducin 3)
- ADGRE5 (adhesion G protein-coupled receptor E5)
- ADH5 (alcohol dehydrogenase 5 (class III), chi polypeptide)
- AKR1C2 (aldo-keto reductase family 1 member C2)
- ALDH18A1 (aldehyde dehydrogenase 18 family member A1)
- ALDH7A1 (aldehyde dehydrogenase 7 family member A1)
- ANP32A (acidic nuclear phosphoprotein 32 family member A)
- APEH (acylaminoacyl-peptide hydrolase)
- ASF1A (anti-silencing function 1A histone chaperone)
- ASRGL1 (asparaginase and isoaspartyl peptidase 1)
- ATAD2 (ATPase family AAA domain containing 2)
- AURKA (aurora kinase A)
- BMAL1 (basic helix-loop-helix ARNT like 1)
- BTF3P11 (basic transcription factor 3 pseudogene 11)
- C2CD5 (C2 calcium dependent domain containing 5)
- C5 (complement C5)
- CA14 (carbonic anhydrase 14)
- CASP10 (caspase 10)
- CBLL1 (Cbl proto-oncogene like 1)
- CCDC92 (coiled-coil domain containing 92)
- CCL25 (C-C motif chemokine ligand 25)
- CCT8L2 (chaperonin containing TCP1 subunit 8 like 2)
- CCZ1 (CCZ1 vacuolar protein trafficking and biogenesis associated)
- CDHR1 (cadherin related family member 1)
- CHN1 (chimerin 1)
- CHN2 (chimerin 2)
- CNOT6 (CCR4-NOT transcription complex subunit 6)
- COL8A2 (collagen type VIII alpha 2 chain)
- COQ8A (coenzyme Q8A)
- CTF1 (cardiotrophin 1)
- CYP2W1 (cytochrome P450 family 2 subfamily W member 1)
- DCAF10 (DDB1 and CUL4 associated factor 10)
- DMAC2 (distal membrane arm assembly component 2)
- DNMT3L (DNA methyltransferase 3 like)
- EAF2 (ELL associated factor 2)
- EBP (EBP cholestenol delta-isomerase)
- EPOR (erythropoietin receptor)
- ERLIN1 (ER lipid raft associated 1)
- FAM234B (family with sequence similarity 234 member B)
- FGF21 (fibroblast growth factor 21)
- GAR1 (GAR1 ribonucleoprotein)
- GREM2 (gremlin 2, DAN family BMP antagonist)
- GRID2 (glutamate ionotropic receptor delta type subunit 2)
- GRM8 (glutamate metabotropic receptor 8)
- HSD17B11 (hydroxysteroid 17-beta dehydrogenase 11)
- HSPA1A (heat shock protein family A (Hsp70) member 1A)
- INPP4A (inositol polyphosphate-4-phosphatase type I A)
- INVS (inversin)
- JAK2 (Janus kinase 2)
- JUN (Jun proto-oncogene, AP-1 transcription factor subunit)
- KRT31 (keratin 31)
- LOX (lysyl oxidase)
- MAIP1 (matrix AAA peptidase interacting protein 1)
- MLLT11 (MLLT11 transcription factor 7 cofactor)
- MNAT1 (MNAT1 component of CDK activating kinase)
- MVB12B (multivesicular body subunit 12B)
- PPARG (peroxisome proliferator activated receptor gamma)
- PRKAG2 (protein kinase AMP-activated non-catalytic subunit gamma 2)
- PYGL (glycogen phosphorylase L)
- RBM15B (RNA binding motif protein 15B)
- RETREG2 (reticulophagy regulator family member 2)
- RNF34 (ring finger protein 34)
- RRP8 (ribosomal RNA processing 8)
- SKP1 (S-phase kinase associated protein 1)
- SLC27A3 (solute carrier family 27 member 3)
- SNCA (synuclein alpha)
- TCERG1 (transcription elongation regulator 1)
- TERF2IP (TERF2 interacting protein)
- TOR1AIP1 (torsin 1A interacting protein 1)

Down-regulated or lower (65):
ABHD2 ADAM28 ANGPT2 ARHGAP22 ARHGDIA ARHGEF6 ARMH3 ASB4 ATRX BABAM2 BBS4 BCL7A BSPRY BZW1 CBX8 CCHCR1 CCL8 CD320 CD84 CDC42 CDK10 CDK2 CENPC CEP290 CEP57
CIAPIN1 CLSPN CORO1A DAXX DTNA ECEL1 EED EML3 EXOG GJA5 HMBS HNRNPH2 IGHM IL16 IMPG1 IREB2 KARS1 KCNJ13 LARP1 LDB3 LOC440434 LRP10 MAP2K2 MAPK13 NCK2
NREP PGRMC1 PRPF18 PRR5 RAB11FIP2 SEC23A SEC61A2 SNHG20 SNTB2 STK39 STMN1 TATDN2 TNFRSF25 YIF1B ZNF586
